Organism: Homo sapiens
Source: Enrichr library LINCS L1000 Chem Pert Consensus Sigs
Set type: genes differentially expressed after treatment with a drug or compound
Resource: https://maayanlab.cloud/sigcom-lincs/#/Download

Up-regulated or higher (244):
TMEM131, COL16A1, MSMB, AHSP, EPHX2, DDAH2, OAT, DNAJA3, FAP, CDK14, ACVR1, CHAC1, TOP1, HSPA6, FBN2, RAD23B, TACSTD2, COL6A3, CEMIP, PTX3, MMP9, MINPP1, PDIA6, ID1, UBQLN2,
CBS, PSAP, NDC80, DMXL1, CXCL9, TLR4, AQP3, LYZ, SNX7, KCNN4, HSPA1A, SLC7A1, LMNB1, KIF20A, PLPP3, PDGFC, MPP1, MUC5B, CTSZ, TPD52L1, ARMCX3, STAT6, NIT1, MFAP5, CTSL,
RNF130, VCL, TBC1D9, MZB1, MLPH, VEGFA, NCAPD3, HERPUD1, SLC19A2, PITX1, HSP90B1, SPINT2, FXYD3, FN1, GMPR, PCK2, TNFRSF11B, CYB5R2, SPOCK1, CNPY3, ESR1, PPP1R12A, AMIGO2, ANXA1, GCLM,
ACTC1, MKNK2, TBC1D4, ANPEP, TOX, AKR1C3, SNAP23, CEP55, HIRA, GALNT7, RHOBTB3, BCL2L2, SLC1A1, PANK2, GALNT3, RGS4, MAVS, G6PD, AKAP12, ADGRG1, BAG3, TSPAN1, SLC38A2, ASNS, SPDEF,
ZNF185, FAXDC2, TAP1, RTN4, DDIT4, SCGB2A2, DUSP2, PIP, JUP, MCOLN1, DNAJB1, INHBA, ADIRF, JCHAIN, COL6A2, CXCL13, IDO1, MB, LHFPL2, CD8A, UGDH, DDIT3, ZNF91, TCN1, AZGP1,
WIPF1, MBOAT7, INSIG1, CALML5, MAST4, MME, SERPINF1, GLRX, KIT, CHST15, CSRP1, NKX3-1, CAST, CANT1, TDP2, FZD10, KRT19, KRT18, JMJD6, GZMK, UBR2, RRBP1, SEMA3C, ERBB2, CALML3,
DAP, EIF5, NRIP1, CXCL12, NQO2, POLR2I, SERPINB5, IFRD2, MAGEA3, TFF1, DUSP5, DLD, PRKACB, CDC20, SPHK1, LPCAT4, CCNB1, KRT7, GULP1, CTSB, TSPYL5, TSPAN8, ACOX1, PCNT, CXCL11,
KCTD12, HMOX1, VCAM1, COL6A1, QPCT, SULF1, PLCB1, CTSA, CLTC, PYGB, RIN2, MYBPC1, NRP1, IDH1, GOT1, KRT15, CBR3, CHN2, CD9, ACP5, FSTL1, TFF3, ALDH1A3, TOX3, TNKS2,
PSMF1, ZMIZ1, ANKRD27, PLEKHA5, HMG20B, CDC50A, PPP3CA, LGMN, MAN2A1, FST, ZCCHC24, AOC1, S100P, MACF1, GAS1, PLAT, POSTN, CD40, TGM2, MARCKS, PDGFRA, ARMCX1, CLIC4, MAGEA6, PERP,
KRT14, HLA-DOB, CRNKL1, IL2RG, PDIA3, FAM3C, SLC14A1, CEP57, ARHGAP32, WASHC4, XBP1, SLIT2, MAP7, SELENBP1, SCNN1A, DSP, HPGD, AXL, SGK1

Down-regulated or lower (243):
ABCA3 ABCC3 ACKR3 ADGRF5 ADH1B AFP AGT AGTR1 AHR AHSG ALOX5AP ANGPT2 ANOS1 APOA2 APOB APOC2 APOC3 APOH APOLD1 AQP1 AQP4 ARHGAP29 ARHGDIB ATP5ME ATP8B1
BLNK BTG3 C4BPA CADM1 CASP2 CBX3 CCL20 CCND2 CDC42 CEBPZ CFH CHEK1 CHI3L1 CIRBP CLC CLDN1 CLDN5 CLEC3B CLU COL18A1 CP CPB2 CPM CRK CTNND2
CTSG CXCL1 CXCL2 CXCL5 CXCL8 CYC1 CYP1A1 CYP4B1 DDB2 DDHD2 DEFA4 DHCR24 DHDDS DMAC2L DMD E2F2 EDNRB EEF1D EI24 ELANE ENTPD1 EPAS1 EPHA4 EREG F2R
F2RL1 F3 FABP5 FAIM FAM107A FBXW12 FCGR3B FGA FGB FGFR3 FGG FTO FZD6 GADD45B GAL GJA1 GLTP GMFG GNAI1 GNG7 GNPTAB GPATCH8 GPC3 GPM6A GPM6B
GPR183 GRWD1 GTF2I GUCY1B1 HERC5 HILPDA HNRNPH1 HOPX HP HS3ST1 IFI44 IFI44L IFI6 IFIT1 IFITM2 IGF2BP3 INHBB ITIH3 KAZN KCNJ16 KCNQ1 LAMP3 LAPTM4B LBP LMO3
LPCAT1 LRRC37A3 LRRN3 LYRM2 MAB21L1 MAB21L2 MAF MAK MECOM MGP MMD MRPS2 MRPS28 MTERF3 MXRA7 MYO1B NAP1L1 NCF4 NETO2 NFATC3 NFIB NGRN NIP7 NKX2-1 NMB
NPIPB3 NPTX2 NRIP3 NSG1 NUTF2 OLFM1 OPHN1 ORM1 OXA1L PAEP PDZD2 PEBP1 PEG10 PEG3 PFKFB3 PHACTR1 PLA1A PMEL PON2 PRG2 PRKAR2B PRTN3 PTGS2 PUF60 RAB11FIP1
RAD21 RAPGEF5 RBM3 RBM34 RBP1 REEP1 RELN RGCC RNASE2 RNF141 RNF167 RPL36 RRAD RRAS2 RUBCNL S100A8 S100A9 SCD5 SCGB1A1 SCYL3 SELENOP SELPLG SEMA3A SF3A2 SFTPB
SFTPC SFTPD SLC34A2 SLPI SMARCD3 SNX10 SORBS3 SPINK1 SSBP2 STMN2 STOM STXBP2 SULT1C2 SUPV3L1 SYNPO TANK TAX1BP3 TCIM TCTN2 TF TGFBR2 TM4SF1 TMEM231 TMEM45A TPPP3
TPSAB1 TPSB2 TRAPPC6A TUBB2B TXNIP TXNL4B TYRP1 UBE2G2 UCP2 UGCG VPS28 VSIG4 VTN VWF WEE1 YWHAE ZNF226 ZNF721

Set: Norgestimate
